# GSE233112 2 V 0 DOXORUBICIN HUMAN

Organism: Homo sapiens
Source: Enrichr library RummaGEO DrugPerturbations 2025
Set type: genes differentially expressed after treatment with a drug or compound
Resource: https://rummageo.com/

Up-regulated or higher (683):
OGFOD2, RAD51, POLA2, PROX1, ZNF420, EMC1, DERL3, TPRA1, IL6, ZNF574, TMEM265, NUDT8, DOK7, KLHL21, MYC, ZNF529, TUT1, REXO1, TGFB2, KIF18B, NEIL3, RHBDD2, COL6A2, PSCA, ZNF500,
PIEZO1, C1QTNF1, TRIM35, SLC35E4, CCDC174, PPP2R3B, SIRT6, NMD3, ZNF416, CDC7, IL33R, TNFRSF12A, GADD45A, ASPSCR1, ZNF674, FZD9, PPAN-P2RY11, LCA5L, PLD6, PROSER2, CARD10, PITHD1, TIMM9, PTH1R, SOX9,
STOML1, DNAAF3, PRSS27, EFHD1, ZNF703, CFB, SMOC1, FAM110A, RFC5, NDOR1, AMDHD2, AGTRAP, CYCS, PGGHG, TPGS1, CDC25A, MCM7, ABTB2, MIS18BP1, SRRM5, ENDOV, HES6, RELL2, SDSL, H1-0,
TICRR, FOXJ2, IL32, LMF2, FAM111B, FAM24B, NRG1, SLC2A6, WASHC1, NFIL3, CENPU, ZNF140, TPRN, FASTK, SLC4A2, HIRIP3, H1-5, FA2H, THAP9, LRIG1, TRIM36, EXO1, PPP1R13B, CLU, ATAD5,
ETF1, BLM, MAFF, CCDC82, LRCH4, ZNF684, PPP2R5B, SESN2, SLC25A15, MZF1, GPHRA, MCOLN1, RPRML, MAP1S, ZFYVE27, ZNF678, SPATA2L, MRM1, KIF2C, BRPF3, MTFR2, DDX51, POLE3, TIGD5, PHGDH,
RBM15, C5orf34, RRP12, LRWD1, RASSF1, TGIF1, EXOSC4, ZNF446, TCF19, PER1, ZNF85, ITFG2, CYP2F1, WDR90, TP53I13, NIFK, CCDC112, PTPRCAP, GTPBP10, CEP164, DENND4B, BUB1B, ADAMTS1, MIB2, SLC25A21,
CENPN, PISD, PKMYT1, AKAP17A, CLBA1, ZNF829, KLC3, MEGF6, THOC6, ERFE, CXCL2, SLC3A2, TEDC1, SPPL2B, CLSPN, FBXL15, SPHK1, ZNF689, CYP4A11, KLF6, RANGAP1, PPP4R4, MRPL10, CHP2, ZGRF1,
ZBTB17, TCIRG1, SNAPC1, MPP3, ZNHIT2, UTP14A, NOC4L, KCNG1, ERI2, PATZ1, SLC38A10, HELZ2, FAM161B, ZNF324, PSMC3IP, DUS3L, RP9, SCO2, NFKBIB, MRPS31, ZNF764, SOX17, CCDC22, LYPLAL1, CSRNP1,
TREX2, GALR3, RPL22L1, POLR3C, MRPL38, ZNF641, DTL, ARL4A, RRM1, AP5B1, COL18A1, LPXN, RSRC2, ABCB8, CCDC9, RTTN, H4C15, CTU1, PRRC2A, CLASRP, TNFRSF9, ANKRD1, IRF1, KANSL2, AP5Z1,
RHPN1, PSMG1, CCDC34, ADM, UNC13D, ALDH16A1, CRCP, ELSPBP1, LMNTD2, RNF113A, SMIM32, RASL12, CLDN3, RASSF7, RRP15, TBL3, SNX16, SNAI2, PARP16, CEBPG, ZNF571, SLC12A7, CDC25B, ZC3H8, IMPA1,
RECQL4, FARSA, PPP1R37, SPNS1, IZUMO4, CCDC66, POLR3F, FAHD2B, MGME1, SCNN1D, SPSB3, NGF, ZNF205, RELB, ZFP82, NCAPG, C10orf88, JMJD4, DDX20, CHEK2, SERPINA6, SUPV3L1, NFKBIE, TCIM, BRCA1,
RAD51AP1, ELOVL2, OXNAD1, COX10, HES4, DUSP12, TMEM151A, USP36, GBA1, CORO7-PAM16, BRIP1, SACK1G, HOXC4, DNMT1, USP20, HAT1, DPYSL4, TEPSIN, HNRNPAB, FBRS, CITED4, METTL25B, ZNF48, MICB, BIRC3,
FBXW9, ANKMY1, SLC25A25, ZNF300, ARID5A, CIART, DUSP5, SHROOM1, TOP3A, MUC13, H3C7, CDPF1, CDC6, ZNF492, POLRMT, SMG7, POLR1B, ZNF296, MB21D2, WNK4, ZNF569, CLPTM1, ITGAM, CEBPA, KIF18A,
ARVCF, ZCCHC8, NOXA1, TBC1D10B, FAM111A, CXCL8, ARHGAP4, IQCB1, GANAB, ESCO2, GRHL1, HBEGF, CNNM3, PSTPIP1, PLAU, ORC6, ZNF875, TAF1A, SRSF3, ADPRM, ZNF653, AIMP2, KRT80, EFCC1, ARSA,
RFWD3, XPC, TELO2, IRF3, KCTD13, TMX2, ALG10B, MXD1, TXNRD2, ATAD3B, MELK, PAM16, ZNF775, TSTD1, AVPI1, HJURP, UFSP1, PIDD1, SGO1, ANO1, MOGS, ICAM1, TYMS, BDNF, POLR3D,
MELTF, CXCL1, TBC1D10A, NSUN5, GPSM1, ZNF597, HMGXB3, MASTL, EGFLAM, MED16, TJAP1, GINS3, VPS9D1, WDR24, E2F8, C1QL4, TRMT2A, YDJC, C1orf159, IL18, SULT2B1, PSG5, CXCL10, FLYWCH1, PLEKHH3,
TRIM11, ZNF773, PELP1, SKA1, ARHGEF19, RRM2, SPINK5, KCTD11, SLC12A9, DSN1, HROB, AUNIP, STK11IP, ABCA7, RBM42, CENPO, EXD3, RHBDD3, CHAF1A, BRF1, LY6K, SLC12A4, ZSCAN16, PFKL, SKA3,
ZNF568, MVD, CENPQ, EPHA2, ZNF787, NEDD4L, RAD18, CLDN1, ZNF319, SBNO2, IRAK2, NEMP1, BUD13, CFAP210, TSSC4, SLC39A5, HSPBP1, FBLN7, ZNF184, PIM3, NOC3L, E2F2, TTK, IMPDH2, XRCC3,
PPP3CA, COLEC11, NR1D1, IFRD1, MCM10, ZFPM1, GAA, BORCS6, NAGLU, EED, PRIM1, JUN, UHRF1, ZNF442, ZPR1, LIF, THAP10, GATA6, C16orf86, SAE1, ACSF3, OLFM2, WDR75, SUV39H2, SLX1A,
POLE, RAD54L, ACTMAP, POLK, DHRS2, EIF2B2, PNO1, SYCE2, DOK1, CDC45, TEDC2, SCAF1, SLC35F3, TUFT1, ERCC4, ADCK5, NFKBIA, KRR1, BRCA2, CXCL3, GPN3, SLC25A10, RPA3, NAT10, BTG3,
MND1, WDHD1, BRAT1, PLA2G4C, CDKN2AIP, HAUS5, DUSP8, CSRNP2, RRP9, EGR1, ZWILCH, AXL, BIRC2, C1orf50, WTAP, CCL20, ZNF566, RPP25, ATF3, ZC3H3, VRK1, KLF4, N4BP3, TXNL4B, ZNF837,
YJU2B, WDR62, LAMB3, C21orf58, SPATA25, CHTF18, PRELID3A, SASS6, EIF1, SPAG5, ZNF444, FOSL2, ZNF696, CDT1, PRR22, IRF2BP1, PTGER1, TONSL, LIN37, SERTAD1, CIRSR, STK36, RELA, RND3, COQ8B,
IL1A, TNFAIP3, MIIP, FEN1, TRIM26, SPRTN, DNAJB11, GRWD1, ASAH2B, EMC7, NOG, LETMD1, XBP1, PSG4, PIGQ, ZBTB48, TMEM132A, SELENOO, ANAPC7, SHB, ICAM5, NOL6, SCAND1, CFAP53, FOSL1,
HDHD3, ALKBH3, CREB5, HDAC10, C2CD4B, H2AC14, CFAP69, ZBTB9, MAP3K10, PYCR3, ETS2, ZFP30, BRD1, ATAD2, RFX1, PPFIA3, PPIF, TICAM1, ZKSCAN2, TYW5, DDX11, GTPBP2, BCAR1, YY1AP1, BOP1,
DGKQ, TRAF1, SGO2, PLEKHG4, ZNF622, IQGAP3, NEURL3, LRRC24, RMI2, ZNF316, KLF10, DHX37, PIP5K1A, EME1, ESPL1, BRIX1, FBXL6, ZNF563, DPF1, DPEP1, GLI4, DNAJC9, CHAF1B, RFC3, TAF6,
COMTD1, PPP1R15A, KIF24, FAM171A2, MEPCE, TRIM39, APBA3, ARMC5, BRICD5, ZNF554, ZNF649, ZNF668, GADD45B, MISP, DDIAS, CAMSAP3, GPATCH4, CDK5RAP1, SLC52A2, ORC5, ZNF850, NEDD9, ATG101, ZG16B, SRSF7,
AEN, FKBP5, ATP13A1, ST7L, DUSP2, PKD1, BCAS2, FANCI, IRF7, PARP10, CCDC138, CLCN7, ARHGAP39, GOLT1A, DCBLD1, ZIK1, RGPD1, PAAF1, NUP205, NUSAP1, CDCA5, POLD1, CPAP, TP53, POLR2J2,
NLRX1, ZNF195, ALKBH1, SRFBP1, CTSD, HSPB8, NFKB2, FANCD2

Down-regulated or lower (360):
ACKR4 ACTG1 ACTN4 ACTRT3 ADAM19 ADRA1A AGAP5 AGPAT3 AHNAK2 ALDH2 ALDH3A1 ALDH3A2 ANK1 ANKRD46 ANKRD52 ANKS4B ANKS6 ANXA11 ANXA5 AP2A2 AP3S1 APEX1 APOL1 APOL2 ARHGAP1
ARHGAP11B ARHGAP24 ARL6IP5 ASB17 ATCAY ATF6B ATXN7L3B B3GNT7 BAG2 C19orf67 C1orf115 C1QBP CA12 CACNA1C CALHM5 CAPN1 CAPZA2 CAPZB CASP6 CASTOR2 CAV1 CAV2 CCDC102B CCDC62 CD302
CD79A CDCP2 CDH6 CDK2AP1 CLIP3 CLN8 CLNS1A CNOT12 COL1A1 COL3A1 CORO2A COX7B2 CP CRTAP CRYZ CSF3R CTDSP2 CTHRC1 CTSZ CTTN DAAM2 DAZAP2 DCUN1D1 DDIT4 DDX43
DENND2B DKK3 DNAJC12 DNAJC14 DNPEP DPY19L4 DPY30 DRAXIN DTWD2 ECM2 EEF2K EID1 EID2B EIF3I EIF4H ELFN1 ELMOD2 EMC2 EPHB2 ERBB2 ERBB4 ERGIC1 ERMAP ETFA ETFDH
EXT1 EXTL2 EXTL3 FAABTP FAM114A1 FAM151B FAM78A FBLIM1 FGF18 FIG4 FLNA FMNL1 FOXS1 FYCO1 GALNT10 GALNT11 GASK1B GLTP GNAS GNPDA1 GPAT3 GPC6 GPD1 GPR137B GPR161
GRB7 GYS1 HADHB HDAC1 HIGD1B HMGA1 HMGN3 HMOX1 HNF1B HNRNPA1L3 HNRNPL HOXB3 HOXB5 HOXB8 HSPA8 IDH1 IFT70A IFTAP INAVA INTS10 ITGA3 ITGA8 ITGB5 IYD JCHAIN
KANK2 KANTR KAZN KCTD1 KIF20A KPNA5 LASP1 LDHA LDOC1 LMBRD1 LRRC31 LRRC42 LUM LY9 LYZL1 LZIC MACROD2 MALL MAN1A2 MAP2K6 MAP4 MAP4K2 MAPKAP1 MAT2A MBD5
MEIS1 METAP2 METTL5 MIDN MIEN1 MIMS2 MINDY1 MLLT11 MMP1 MMP10 MMP13 MMP2 MPRIP MRPL47 MSMO1 MSN MTIF3 MVP MYH11 MYLK NAV1 NDRG1 NDRG3 NECTIN4 NFE2
NLGN4X NOP9 NOVA2 NREP NSFL1C NT5E NTNG2 NUDT3 NUMA1 OAT OMA1 P2RY6 PCCA PCDH10 PCDHAC2 PCDHB8 PCGF2 PCGF3 PDE9A PDHB PDK3 PGAM4 PGK1 PHGDH PITPNM3
PKIA PKM PKNOX1 PLA2G12A PLEC PLK1 PLRG1 PLXDC2 PLXNA4 POSTN POTEF PPIL2 PPP2R2C PPP2R5C PROS1 PRXL2A PSMC6 PSMD2 PTGIS PTMA PTPRS PWWP3A PYGB QTMAN RAB3D
RAB5B RALB RCAN2 REEP3 RHOA RIMS1 RNF144A RPL17-C18orf32 RSAD1 RSU1 RTL3 RTL8C RUNX2 SAMD9 SEC24C SELENON SEMA4B SERPINB5 SFXN3 SH3BGRL SH3BP2 SLC25A12 SLC30A2 SLC47A2 SLC9A7
SMARCC2 SMIM29 SMIM30 SMYD2 SNAP23 SNN SNRNP35 SNRPN SNX10 SNX12 SNX4 SP8 SPANXA2 SPECC1 SPG21 SPINK7 SPON1 SPRN SPTBN2 SSR1 STAC2 STAT6 STEAP3 SULF2 SYCP2
SYNJ2BP TAC4 TAF9B TALDO1 TAX1BP1 TBC1D14 TBC1D16 TFAP2A TFDP2 TFPI TGM2 THBD TIMP2 TK2 TLR9 TM7SF3 TNFRSF10D TNFRSF1A TNFSF10 TNS2 TPD52L1 TPM3 TPRG1L TRIM13 TRPC4AP
TSKU TSPAN13 TUBA1A TWF1 TXLNA UBC UBE2E3 UBL4A UNC119B USP22 USP34 VAMP3 VASH1 VAV3 VCP VMP1 VOPP1 VTI1B WNT5A WWTR1 XRCC6 XXYLT1 YBX1 YIPF4 YWHAE
ZBTB3 ZCCHC24 ZDHHC2 ZFYVE21 ZMAT3 ZMIZ1 ZMYM3 ZNF429 ZNF737 ZNF862

Study: GSE233112
